ICG-001
Homo sapiens, Harmonizome dataset LINCS L1000 CMAP Chemical Perturbation Consensus Signatures

Set type: small molecule perturbation
Association: gene-small molecule associations by differential expression of gene following small molecule perturbation
Measurement: gene expression by L1000 assay

Increased expression (49):
PHGDH PCK2 PSAT1 SLC7A11 SHMT2 ASNS GARS1 SLC1A5 XPOT PYCR1 DDX10 SARS1 YARS1 GFPT1 MTHFD2 HAX1 SLC6A9 SLC3A2 EIF4EBP1 TRIB3 CHAC1 EGR1 RPS4Y1 MARS1 TARS1
TXNRD1 MOCOS STC2 GLRX PMAIP1 CARS1 GTPBP2 AARS1 ATF4 WARS1 GRB10 FNDC3A HSPA13 ATF6 LARP6 XBP1 AZI2 PSPH CEBPG IARS1 CTH SLC1A4 METTL25B CCNA1

Decreased expression (1):
- EGLN1 (egl-9 family hypoxia inducible factor 1)
